Perturbed factor: EHF (DataSet_03_402)
Species: Homo sapiens
Database: KnockTF
Method: differential expression after knockdown or knockout of a transcription factor or cofactor; direction is not given

Most changed genes, in the source's order (500):
CDK5RAP3, CIT, CHRNE, SLC37A3, ARB2A, B3GAT2, MIR3918, MYO1C, PLSCR4, SNORA7A, HECTD3, ZACN, EYS, TNFSF12-TNFSF13, MXD3, SELENOO, CDHR2, BACC1, AP5S1, NAALAD2, HNRNPH1, COX4I1, RHOT2, HRH2, KCTD14,
CBY3, PEDS1-UBE2V1, SELENOP, ZNF433, CORT, FHOD1, GPR135, LDB1, RNF14, ZNF625, DNAJC25, EFCAB12, SCML2, FGF2, PALM2AKAP2, CRHR1, SCO1, SNORA17B, MTG2, CDKN2A, SGF29, GID4, FCRL1, CDC7, CHKB-CPT1B,
NT5C1B, ZFP91-CNTF, SPMIP5, CDRT4, PRSS54, VSX1, TRAF1, PCDHA11, ELMO1, BGLAP, PCDHA9, TEX10, MAP9, PCDHA13, PCDHA2, PCDHA12, SIKE1, PCDHA8, ERN2, TMC4, PCDHAC1, PCDHA3, RFFL, VEGFD, RSL1D1,
KIF22, IFNL3, CRTAC1, C12orf75, RIMS4, DNAJC25-GNG10, PCNA-AS1, XRN1, PHRF1, EIF2B5, SYCP3, WWC2, PCDHA1, SOCS3, GBA1LP, GSDME, MRPL9, TTC4, PDHB, NME1-NME2, PKLR, SAMD10, MIR614, PRPS2, CPT1B,
LOC100128081, SPATC1L, LCOR, ZC2HC1A, FLJ37201, EAF1, SLC18B1, CST4, PRR14, GPR39, NOD1, BMPER, PCDHA10, SCAMP3, SUN2, PIK3CD, EFTUD2, IMP4, CERKL, FIMP1, PFDN1, IDI2-AS1, RBM43, PHKA1, SLC24A5,
CSDE1, METRN, LIMS3-LOC440895, SERHL2, CHMP5, PCDHA6, RPS27, ASB1, DCP2, SLC2A10, NOL12, MRAP, FOSL1, DRC10, DUOXA1, LMO7, AGPS, SCFD1, SMPD1, EMILIN3, SERP1, ADCK2, SLC25A44, MRPS12, PMCH,
RCN1, MSANTD2, CSAG3, WTIP, MIR555, GABPA, IFT27, ZSWIM4, APPL2, MIR762, SLC6A12, GPR143, ZNF714, LOC100129148, MMUT, JMJD7-PLA2G4B, KLRK1, MIR3652, ALDH5A1, CCNDBP1, ZNF763, CHRM5, LOC100132163, NCLN, E2F2,
PPAN-P2RY11, KIAA0408, ANAPC5, CHGA, IRF5, CD3E, TMED10, MAP4K1, SLC60A1, PYCARD, CD209, DNAH10, LCN10, MIR1287, PKM, RPL29, HEY2, ATP5F1EP2, PRR20C, PCTP, CGNL1, RPL13AP5, ATP8B4, DLGAP3, HEATR4,
SLC13A1, KRT86, RHAG, ADRA2C, KRT81, ZNF705D, CD300C, PRELID1, MAJIN, RPL7A, LDHB, SIT1, TFEC, SNORD87, CACNA1F, ACSBG2, CCL15, MIR1282, R3HDM2, RPS9, MYOCD, CYP4F24P, GPX1, SLC25A5, COA3,
LOC219347, C3, VWA5B1, SPINT2, CCDC30, MRGPRX3, TMEM130, INHBC, DSC1, TAF15, SNORD99, TCHHL1, SLC26A8, KLRG1, ITPRID1, RPN2, FGD5, LDHA, DNAJB7, PSMA4, H3-3A, INS-IGF2, ACSM2B, DDX17, ATP4A,
LOC338817, PLCE1, UXT, ADAMTS15, LAMC2, PPIA, LOC100131257, RPS16, SRM, CFAP206, PNPLA2, TMED7, KCNS2, FLRT3, TSHZ2, CFL1, KRT42P, CORO1B, ALKAL2, CLDN4, SLC16A12, SNORD58C, LRP1B, TTC1, FER1L6,
DHX9, BAAT, ATP1B3, CYRIB, MCL1, ARGLU1, GREB1, AKIRIN1, TMEM266, MZT2B, ATP5PF, RORC, CCDC170, RAB24, FPR3, TFG, TSSC4, RPS21, DPY19L2P1, RBM20, TRIR, MIR147B, AURKB, NRBP1, KCNJ10,
XRCC6, KLF17, CIDEC, FSCN1, GRIK2, SHISA5, CEP55, SNORD76, NLRP6, ROPN1, CFDP1, UBE2C, CDH26, AXIN2, MACROD2, AP3B2, SLAMF6, ASB5, RPL19P12, DLG2, THBS2, OST4, LOC283194, MTRNR2L2, MMP9,
RHOBTB1, HSP90AA4P, CDC37, APRT, SNHG6, DTD1, SCRT2, CALCRL, POLR2H, POU6F1, CATSPERB, RPSA, LENG1, RPL37A, FXYD5, STYXL1, GLO1, POTEH, CEACAM21, DDX47, GRK6, ZC3HAV1, LCP2, MRPL55, CR1,
COPE, TRPA1, C6orf15, NHLH1, HTR3D, COL19A1, PRNP, LAMC3, CPNE4, LOC441869, ST6GALNAC3, SYNPO2L, TEDC1, CFB, DAP3, SCN8A, NDUFS2, DDOST, HMGCL, KCNB1, CDK7, DDT, DSP, SGK2, NUCB2,
BMPR1B, SSX3, DIRAS1, SEMG1, CCDC180, UPK1A, PTOV1, RFPL2, CCDC47, PHEX, STXBP2, USP9Y, ZP1, CUBN, FUT8, GSDMD, SKOR1, LHX1, SMAD6, ZFP3, PTBP1, DAD1, IL2RB, SEC61A1, MROH8,
GNRHR, NOP53, MYH7B, TCP10L2, SSB, FCER1G, GPR83, MAPK14, ZCRB1, RPS14, RARS1, MRPS28, LOC440461, HMGN1, FBXO5, CACNA1S, COX17, DUSP14, ADAMTS18, METTL5, DGKB, HNRNPK, ELOVL5, GBE1, DHX35,
BTBD10, COMP, GGN, BHMT2, TXNL1, ST8SIA1, CLEC2D, KDM5C, LTB, TMEM200B, CCN4, ACTG1, MIR429, H2BC12, COL11A1, STAU1, SRSF1, BTBD18, GABRB3, EIF3K, PA2G4, NEK5, UHRF2, CT47B1, WIPF3,
GH2, UQCRC1, SEC24C, RPS19, PEBP1, LOXL4, EIF2B4, SPR, GADD45GIP1, COPS7A, PRSS30P, SOAT2, RXFP4, PRKN, MRPS31, CTSZ, FRG1, PRRT4, BASP1-AS1, BCL11B, GGTLC1, RPRML, RPL35, PRSS33, RASAL1,
RTCB, GOLGA6D, ECT2L, NFX1, SDCBP, F2RL3, POM121L2, TGOLN2, SPRR1B, COPB1, PSMC4, ATRNL1, RBFOX1, RPS12, ZDHHC13, SNRPC, PTGES, BTF3, SUMF2, BRD9, SART3, TTC9B, EHD4, SUMO1, RPL36
